Set: Tiagabine
Species: Homo sapiens
Database: Enrichr library LINCS L1000 Chem Pert Consensus Sigs
Set type: genes differentially expressed after treatment with a drug or compound
Resource: https://maayanlab.cloud/sigcom-lincs/#/Download

Up-regulated or higher (245):
AADAC ACP1 ADD3 ADH5 AGA AHR AKR1B10 AKT3 AMIGO2 ANXA1 ANXA3 AQP4 ARG1 ASPN ASRGL1 ATF3 ATOX1 ATP10B ATP5ME ATRAID AZIN1 B4GALT6 BAMBI BCL2A1 BMP7
BST1 BTG3 C4BPA CASP3 CCL20 CCNF CD44 CD69 CDCA4 CDH17 CDH2 CENPU CHD7 CHEK2 CHI3L1 CHI3L2 CHMP2B CIAPIN1 CKS2 CLEC2D CLIC5 CLU CNIH1 COMMD8 COX4I1
COX7B CRABP1 CSF2RB CXCL12 CXCL5 CXCL6 CXCL8 CYCS CYP4B1 CYP4F3 DACT1 DAXX DCUN1D4 DEFA4 DEFB1 DMAC2L DOK5 E2F3 EDN3 EDNRB EIF4E2 ELOB ENTPD1 ERAP2 EREG
ERLIN2 FABP1 FABP5 FABP7 FBXO11 FBXO5 FDX1 FERMT1 FGF9 GALNT1 GAP43 GAS1 GATM GEMIN2 GGCT GGH GINS1 GINS3 GOLGA7 GPR137B GPX7 GSTO1 HAL HOPX HP
HPGD ID4 IDI1 IER5 IGF2BP3 IKBKE IKZF1 IL15 INAVA INSIG1 IQGAP2 ITGB1BP1 KLF4 KRT20 LAMP5 LAPTM4B LGALS3 LGALS4 LIPT1 LMCD1 LMO2 LMO4 LSM5 MAB21L2 MARCKS
MATN2 MCTS1 MCUB MCUR1 MEOX2 MGAM MGP MMP8 MPO MPZL2 MRPL42 MRPL48 MRPS33 MS4A3 MSLN MSMO1 NAB1 NAMPT NCAN NDUFA1 NDUFB5 NEFM NSG1 NTRK2 NUDT21
NUP37 NXT2 OLFM4 PBK PCNA PCP4 PDE1A PDE4B PEX2 PHLDA1 PIGC PIR PKIA PLAT PLGRKT PLIN2 PLPBP PLS3 PLSCR4 PLXNC1 POLG2 POLR2G PSMA4 PSMB10 PSMB9
PSMD10 PSMG2 PTGDS PTGIS PTX3 PVALB QPCT RAD23B RASSF2 RBM34 RBMS1 RELB RPA3 RPL26L1 RPP40 RPS26 RRM2 S100A12 S100B S100P SAMSN1 SCG5 SDHD SERPINA1 SERPINB9
SH3YL1 SLC24A3 SLC26A3 SLC30A1 SLC5A6 SNRPG SPARC SPINK1 SPP1 SQLE SRGN SRPX SRPX2 SSBP1 STK17A SYNDIG1 TANK TESC TFDP1 TFRC THBD THBS2 TIMM8B TLE4 TM4SF4
TMEM126B TMEM255A TMEM258 TP53I3 TPRKB TSPAN6 TXNDC9 TXNL1 TXNL4A TYRP1 UQCRH USP6NL VAMP1 VCAM1 VDAC1 WT1 YAF2 ZBTB18 ZNF226 ZNF423

Down-regulated or lower (244):
ABCF1, ACADVL, ACTA1, ACTC1, ACTG2, ADIPOQ, AKAP12, AKAP8L, AKAP9, AKR1B1, AKT1, ALDH1A1, AMOTL2, APOD, AQP3, ARAF, ARG2, ARHGAP29, ATP2A3, ATP6V0E2, AZGP1, BAG1, BST2, CA2, CANT1,
CAPNS1, CASD1, CASP10, CAV1, CBS, CCN2, CCNA1, CD40, CD9, CDC20, CDC34, CDC37, CDC42EP3, CDK19, CDK5RAP3, CDKN1C, CFD, CGA, CHST15, CKB, CKM, CLCN3, COG7, COL4A2, COL4A5,
COQ8A, COXFA4L2, CPSF1, CRLF1, CRYAB, CSK, CTSZ, DAPK1, DEGS1, DENND5A, DES, DHX30, DIXDC1, DKK3, DNAJC12, DOCK4, DSP, DUSP1, EHBP1, EIF1AY, EIF4H, ELOVL5, ENO2, EPS8L2, ERBB3,
ERBB4, ESYT1, EXOC7, EXOSC4, FASN, FBLN1, FHL1, FLNA, GLUL, GNAI1, GNB2, GPER1, GPX3, GSE1, GSN, GSPT1, GTF3C1, HELZ, HGS, HLA-DPA1, HLA-DPB1, HMG20B, HOOK2, HOXB13, HSPB7,
HSPB8, IGFBP3, IGFBP6, IGHMBP2, IL10RA, IMPA2, INTS3, IRS1, IRS2, ITGB1, KANK1, KDM5D, KLHL21, KLK2, KLK3, KRT14, KRT15, KRT17, KRT18, KRT5, LMOD1, LONP1, LOX, LPCAT1, LTBP3,
LUC7L3, MAN2A1, MAOA, MAP2K1, MAP3K5, MB, MBOAT7, MED13, MEIS2, MKNK1, MLPH, MN1, MSMB, MSRB2, MUC4, MYL1, MYL2, MYLK, NAPA, NCOR1, NDRG1, NEFH, NFATC3, NHERF1, NOTCH1,
NPDC1, NPY1R, NRP1, NVL, NXN, OBSL1, OS9, OSBPL10, P3H2, P4HB, PDGFC, PEG10, PER1, PFKP, PGAM1, PGGHG, PIEZO1, PIN1, PKD2, PLCB1, PLD3, PLEC, PLIN1, PLPP3, POLR2E,
PPP1R1A, PPP1R3C, PRSS8, PRUNE2, PXN, PYCR1, RAB17, RAB8A, RAMP1, RBP4, RCAN2, REG1A, RERE, RHOBTB3, RHOD, RNH1, RPS4Y1, RRAGA, SDHA, SEC14L1, SEMA3B, SEMA3C, SERPINB6, SERPINI1, SH3BP4,
SHMT2, SLC22A17, SLC25A4, SLC38A2, SLC6A8, SLC7A5, SMTN, SORBS1, SPATA20, ST6GALNAC2, STK39, SVIL, SYBU, TAGLN, TBC1D9, TENT5A, TFF1, TFPI2, TGFB1, TGFBR3, TIMM22, TIMP3, TLK2, TMC6, TMPRSS2,
TNNC1, TNNC2, TPSAB1, TPSB2, TSEN34, TSPAN1, TTN, TWIST1, UPF1, VLDLR, WDR13, WFDC1, WFDC2, WNT5B, ZBTB35, ZDHHC11, ZKSCAN1, ZNF106, ZNF91
